Organism: Homo sapiens
Source: Enrichr library LINCS L1000 Chem Pert
Set type: genes differentially expressed after treatment with a drug or compound
Resource: https://clue.io/

Up-regulated or higher (40):
ABCA1, ANKRA2, ARHGAP19, ARHGAP22, ARHGEF6, ATP6V1C1, ATRX, AURKA, B3GALT1, BDH2, CA4, CALY, CD40, CD84, CHD1L, CLDN18, CLDN7, CREBL2, CTSS, CYP1A2, DDX18, DDX19A, DTNA, ERAP1, ERGIC3,
FGA, GABRR2, HAVCR1, HDAC6, HLA-DMA, ILK, KCNJ3, KIAA0753, MISP, PMM2, PTK2B, RB1, RUVBL1, TNFRSF4, TRIB1

Down-regulated or lower (72):
- ACO2 (aconitase 2)
- CCDC25 (coiled-coil domain containing 25)
- NCKAP1 (NCK associated protein 1)
- PPP1R3A (protein phosphatase 1 regulatory subunit 3A)
- RBCK1 (RANBP2-type and C3HC4-type zinc finger containing 1)
- COX7A2 (cytochrome c oxidase subunit 7A2)
- CCDC91 (coiled-coil domain containing 91)
- IGFBP1 (insulin like growth factor binding protein 1)
- CSHL1 (chorionic somatomammotropin hormone like 1)
- NRSN2 (neurensin 2)
- AKT1 (AKT serine/threonine kinase 1)
- HEMK1 (HemK methyltransferase 1, mitochondrial release factors N(5)-glutamine)
- TCF3 (transcription factor 3)
- AQP4 (aquaporin 4)
- CTDP1 (CTD phosphatase 1)
- API5 (apoptosis inhibitor 5)
- APRT (adenine phosphoribosyltransferase)
- ARL4D (ARF like GTPase 4D)
- P2RY2 (purinergic receptor P2Y2)
- NRG1 (neuregulin 1)
- KLHL20 (kelch like family member 20)
- CNOT8 (CCR4-NOT transcription complex subunit 8)
- KDM6A (lysine demethylase 6A)
- FNDC4 (fibronectin type III domain containing 4)
- BORA (BORA aurora kinase A activator)
- ALDH4A1 (aldehyde dehydrogenase 4 family member A1)
- SPDL1 (spindle apparatus coiled-coil protein 1)
- CDH6 (cadherin 6)
- ASAH1 (N-acylsphingosine amidohydrolase 1)
- ZSCAN32 (zinc finger and SCAN domain containing 32)
- KLK2 (kallikrein related peptidase 2)
- DPT (dermatopontin)
- KDELR3 (KDEL endoplasmic reticulum protein retention receptor 3)
- IFT81 (intraflagellar transport 81)
- PDE4A (phosphodiesterase 4A)
- BTBD3 (BTB domain containing 3)
- GTF2E2 (general transcription factor IIE subunit 2)
- NTS (neurotensin)
- IL1R1 (interleukin 1 receptor type 1)
- ASRGL1 (asparaginase and isoaspartyl peptidase 1)
- EDEM1 (ER degradation enhancing alpha-mannosidase like protein 1)
- ARHGAP35 (Rho GTPase activating protein 35)
- IFI44L (interferon induced protein 44 like)
- GAPDH (glyceraldehyde-3-phosphate dehydrogenase)
- ACADL (acyl-CoA dehydrogenase long chain)
- P2RY14 (purinergic receptor P2Y14)
- TM4SF5 (transmembrane 4 L six family member 5)
- ISG20 (interferon stimulated exonuclease gene 20)
- CDC14A (cell division cycle 14A)
- L1CAM (L1 cell adhesion molecule)
- HNRNPA3 (heterogeneous nuclear ribonucleoprotein A3)
- DNAJC6 (DnaJ heat shock protein family (Hsp40) member C6)
- NRTN (neurturin)
- IL22RA1 (interleukin 22 receptor subunit alpha 1)
- INPP4A (inositol polyphosphate-4-phosphatase type I A)
- RAB27A (RAB27A, member RAS oncogene family)
- COX7B (cytochrome c oxidase subunit 7B)
- NUP98 (nucleoporin 98 and 96 precursor)
- HTR3A (5-hydroxytryptamine receptor 3A)
- TOP2A (DNA topoisomerase II alpha)
- PIGB (phosphatidylinositol glycan anchor biosynthesis class B)
- DECR2 (2,4-dienoyl-CoA reductase 2)
- CASP1 (caspase 1)
- CCDC81 (coiled-coil domain containing 81)
- CNOT3 (CCR4-NOT transcription complex subunit 3)
- SLC27A3 (solute carrier family 27 member 3)
- COLGALT2 (collagen beta(1-O)galactosyltransferase 2)
- MRPL44 (mitochondrial ribosomal protein L44)
- MEAK7 (MTOR associated protein MEAK7)
- CHRNA4 (cholinergic receptor nicotinic alpha 4 subunit)
- PTGDR (prostaglandin D2 receptor)
- BCLAF1 (BCL2 associated transcription factor 1)

Set: CPC018 SKB 24H-ssr 69071-10.0
